# BRD-K69932463_AZD-8055_SKBR3_3_h_1.11_um

Organism: Homo sapiens
Source: Harmonizome dataset LINCS L1000 CMAP Signatures of Differentially Expressed Genes for Small Molecules
Set type: small molecule perturbation
Association: gene-small molecule associations by differential expression of gene following small molecule perturbation
Measurement: gene expression by L1000 assay

Increased expression (62):
SYNM GDF15 SDCBP CIRBP CXCL9 CPS1 SFRP1 PTK2 CITED2 GPRC5B HCK CD36 H2BC5 SGK1 DKK1 PLSCR4 STAT1 CRIP1 KLHL24 DMTF1 1060P11.3 APLP2 IRS2 HLA-DPA1 HNMT
LGALS1 DPYSL2 ELF3 RNMT PSAP CLU H2AC25 TXNIP KLF4 CDKN1B ZNF318 TSC22D1 VAV3 ANXA1 PROS1 PTGES SLC29A1 GPX4 MET TSPAN6 DLK1 H3C10 CXCL12 DHRS3 CST3
NAV2 TIMP1 H2BC8 ADAMTS5 IKZF1 TPD52L1 CYBA LBP HEATR1 APBB2 SCAND1 IGF2BP3

Decreased expression (48):
JMJD6, CDC25A, CPA3, FHL2, LEF1, BHLHE41, PTPRN2, KLF10, COBLL1, FASTKD5, CEACAM6, MIR22HG, SLC4A4, MICAL2, PTGER4, SLC26A2, TNIP1, TESK1, TPSB2, GUCY1B1, CXCL8, NXT1, FCGBP, CEACAM1, P2RX5,
CNN3, CENPU, CCND2, GCNT3, BTG3, TPSAB1, MXRA7, SI, CDK2, MXRA5, GJA1, REEP5, SPINK1, ZMIZ1, TOX3, SST, SPON1, SNAP25, COL11A1, JPT1, EPHA3, HOPX, HPGD
